Set: CPC009 PC3 6H-BRD-A94570195-10.0
Species: Homo sapiens
Database: Enrichr library LINCS L1000 Chem Pert
Set type: genes differentially expressed after treatment with a drug or compound
Resource: https://clue.io/

Up-regulated or higher (5):
- APMAP (adipocyte plasma membrane associated protein)
- TMEM230 (transmembrane protein 230)
- LDLRAP1 (low density lipoprotein receptor adaptor protein 1)
- HLA-DRA (major histocompatibility complex, class II, DR alpha)
- PARD3 (par-3 family cell polarity regulator)

Down-regulated or lower (3):
- GDPD5 (glycerophosphodiester phosphodiesterase domain containing 5)
- PHKB (phosphorylase kinase regulatory subunit beta)
- SNHG20 (small nucleolar RNA host gene 20)
